Organism: Homo sapiens
Source: BioGRID ORCS
Library: CRISPRn targeted epigenetic regulator library (Wöhrle, 2019) (CRISPRn, knockout, Cas9)
Format: Pool, negative selection
Genes scored: 179
Analysis: Robust-rank aggregation (RRA)
Hit criterion: Score.1 (RRA score) < -0.5
Study: Ehrenhöfer-Wölfer K (2019), PMID 31406271

Hits (77):
- BRD4 (bromodomain containing 4): RRA score -9.62
- EP300 (EP300 lysine acetyltransferase): RRA score -7.85
- BRD2 (bromodomain containing 2): RRA score -6.6
- SETD1B (SET domain containing 1B, histone lysine methyltransferase): RRA score -6.08
- PRMT5 (protein arginine methyltransferase 5): RRA score -5.7
- GTF3C4 (general transcription factor IIIC subunit 4): RRA score -5.32
- ELP3 (elongator acetyltransferase complex subunit 3): RRA score -5.24
- KDM8 (lysine demethylase 8 (putative)): RRA score -5.17
- TTF2 (transcription termination factor 2): RRA score -4.94
- KAT5 (lysine acetyltransferase 5): RRA score -4.64
- CHD4 (chromodomain helicase DNA binding protein 4): RRA score -4.28
- INO80 (INO80 complex ATPase subunit): RRA score -3.96
- HDAC3 (histone deacetylase 3): RRA score -3.92
- CDK9 (cyclin dependent kinase 9): RRA score -3.82
- TAF1 (TATA-box binding protein associated factor 1): RRA score -3.76
- KAT8 (lysine acetyltransferase 8): RRA score -3.75
- RPL9 (ribosomal protein L9): RRA score -3.69
- NSD1 (nuclear receptor binding SET domain protein 1): RRA score -3.57
- POLR2A (RNA polymerase II subunit A): RRA score -3.53
- EHMT2 (euchromatic histone lysine methyltransferase 2): RRA score -3.4
- RPA3 (replication protein A3): RRA score -3.33
- PRMT1 (protein arginine methyltransferase 1): RRA score -3.32
- SRCAP (Snf2 related CREBBP activator protein): RRA score -3.31
- EP400 (E1A binding protein p400): RRA score -2.83
- KDM1A (lysine demethylase 1A): RRA score -2.75
- KMT5A (lysine methyltransferase 5A): RRA score -2.63
- SETD1A (SET domain containing 1A, histone lysine methyltransferase): RRA score -2.6
- CHD8 (chromodomain helicase DNA binding protein 8): RRA score -2.57
- EHMT1 (euchromatic histone lysine methyltransferase 1): RRA score -2.55
- CDK1 (cyclin dependent kinase 1): RRA score -2.5
- NAT10 (N-acetyltransferase 10): RRA score -2.44
- BRD8 (bromodomain containing 8): RRA score -2.4
- TET3 (tet methylcytosine dioxygenase 3): RRA score -2.39
- PCNA (proliferating cell nuclear antigen): RRA score -2.28
- PHIP (PHIP subunit of CUL4-Ring ligase complex): RRA score -2.12
- RPL23A (ribosomal protein L23a): RRA score -1.89
- KMT2C (lysine methyltransferase 2C): RRA score -1.88
- SETD2 (SET domain containing 2, histone lysine methyltransferase): RRA score -1.85
- BPTF (bromodomain PHD finger transcription factor): RRA score -1.78
- KDM2A (lysine demethylase 2A): RRA score -1.77
- CARM1 (coactivator associated arginine methyltransferase 1): RRA score -1.6
- KAT7 (lysine acetyltransferase 7): RRA score -1.59
- KAT2A (lysine acetyltransferase 2A): RRA score -1.58
- SIRT6 (sirtuin 6): RRA score -1.53
- KDM3B (lysine demethylase 3B): RRA score -1.47
- TRIM28 (tripartite motif containing 28): RRA score -1.46
- KDM2B (lysine demethylase 2B): RRA score -1.28
- BRD1 (bromodomain containing 1): RRA score -1.26
- PRMT2 (protein arginine methyltransferase 2): RRA score -1.23
- KMT2E (lysine methyltransferase 2E (inactive)): RRA score -1.17
- KDM5A (lysine demethylase 5A): RRA score -1.16
- ATAT1 (alpha tubulin acetyltransferase 1): RRA score -1.14
- KMT2D (lysine methyltransferase 2D): RRA score -1.08
- BAZ1B (bromodomain adjacent to zinc finger domain 1B): RRA score -1.07
- HDAC1 (histone deacetylase 1): RRA score -1.05
- KMT2B (lysine methyltransferase 2B): RRA score -1
- CHD1 (chromodomain helicase DNA binding protein 1): RRA score -0.967
- RIOX2 (ribosomal oxygenase 2): RRA score -0.921
- JMJD6 (jumonji domain containing 6, arginine demethylase and lysine hydroxylase): RRA score -0.874
- KDM6A (lysine demethylase 6A): RRA score -0.862
- KDM4A (lysine demethylase 4A): RRA score -0.86
- BAZ2A (bromodomain adjacent to zinc finger domain 2A): RRA score -0.85
- HIF1AN (hypoxia inducible factor 1 subunit alpha inhibitor): RRA score -0.768
- SNAP47 (synaptosome associated protein 47): RRA score -0.765
- PRMT7 (protein arginine methyltransferase 7): RRA score -0.764
- KAT6A (lysine acetyltransferase 6A): RRA score -0.755
- SUV39H2 (SUV39H2 histone lysine methyltransferase): RRA score -0.698
- JMJD7 (jumonji domain containing 7): RRA score -0.661
- KDM5B (lysine demethylase 5B): RRA score -0.637
- HDAC7 (histone deacetylase 7): RRA score -0.633
- HDAC11 (histone deacetylase 11): RRA score -0.614
- HDAC5 (histone deacetylase 5): RRA score -0.614
- DOT1L (DOT1 like histone lysine methyltransferase): RRA score -0.595
- SMARCAL1 (SNF2 related chromatin remodeling annealing helicase 1): RRA score -0.585
- NSD2 (nuclear receptor binding SET domain protein 2): RRA score -0.583
- ATAD2 (ATPase family AAA domain containing 2): RRA score -0.543
- KDM6B (lysine demethylase 6B): RRA score -0.535

Screen: Cell-essential genes in KYSE-450
Cells: KYSE-450 (Cancer Cell Line)
Setup: Timecourse, 18 Doublings
Phenotype: cell proliferation
